Organism: Homo sapiens
Source: Harmonizome dataset Carcinogenome Chemical Perturbation Carcinogenicity Signatures
Set type: small molecule perturbation
Association: gene-small molecule perturbation associations by differential expression of gene following small molecule perturbation
Measurement: gene expression by L1000 assay

Increased expression (28):
- MYLK (myosin light chain kinase)
- MLLT11 (MLLT11 transcription factor 7 cofactor)
- MINDY1 (MINDY lysine 48 deubiquitinase 1)
- EVL (Enah/Vasp-like)
- TATDN2 (TatD DNase domain containing 2)
- MAP7 (microtubule associated protein 7)
- P4HTM (prolyl 4-hydroxylase, transmembrane)
- CXCL2 (C-X-C motif chemokine ligand 2)
- HLA-DMA (major histocompatibility complex, class II, DM alpha)
- CHN1 (chimerin 1)
- AMDHD2 (amidohydrolase domain containing 2)
- CHMP6 (charged multivesicular body protein 6)
- SFTPB (surfactant protein B)
- PRR15L (proline rich 15 like)
- CYCS (cytochrome c, somatic)
- DDX42 (DEAD-box helicase 42)
- SLC2A6 (solute carrier family 2 member 6)
- B4GAT1 (beta-1,4-glucuronyltransferase 1)
- GATA2 (GATA binding protein 2)
- BACE2 (beta-secretase 2)
- NUDT9 (nudix hydrolase 9)
- RBKS (ribokinase)
- HOXA10 (homeobox A10)
- LOC122526780 (uncharacterized LOC122526780)
- GPATCH8 (G-patch domain containing 8)
- IKBKE (inhibitor of nuclear factor kappa B kinase subunit epsilon)
- TMEM50A (transmembrane protein 50A)
- BAX (BCL2 associated X, apoptosis regulator)

Decreased expression (24):
LDHD, ZNF586, TLR4, IARS2, LAP3, OXA1L, TUBB6, PCNA, FASTKD5, CDC20, TM9SF3, DERA, XPO7, FAIM, TLCD3A, GNAS, FGFR4, FIS1, DSG2, CYP27B1, CDK4, PLA2G15, PECR, ZNF124

Gene list: CRCGN010_HEPG2_24H:P24
benzoic acid, sodium 1.26 um perturbation at 24 h in HEPG2 (Carcinogenome)
